# CPC012 NEU 24H-k784-3131-10.0

Organism: Homo sapiens
Source: Enrichr library LINCS L1000 Chem Pert
Set type: genes differentially expressed after treatment with a drug or compound
Resource: https://clue.io/

Up-regulated or higher (58):
- ANAPC5 (anaphase promoting complex subunit 5)
- ARHGAP25 (Rho GTPase activating protein 25)
- BSPRY (B-box and SPRY domain containing)
- CACNA1D (calcium voltage-gated channel subunit alpha1 D)
- CCL25 (C-C motif chemokine ligand 25)
- CCND2 (cyclin D2)
- CDK10 (cyclin dependent kinase 10)
- CENPC (centromere protein C)
- CIB2 (calcium and integrin binding family member 2)
- CLMN (calmin)
- CTF1 (cardiotrophin 1)
- DENR (density regulated re-initiation and release factor)
- DICER1 (dicer 1, ribonuclease III)
- DNAJC4 (DnaJ heat shock protein family (Hsp40) member C4)
- DPYD (dihydropyrimidine dehydrogenase)
- DTL (denticleless E3 ubiquitin protein ligase adapter)
- DTNB (dystrobrevin beta)
- DVL1 (dishevelled segment polarity protein 1)
- DVL3 (dishevelled segment polarity protein 3)
- ECEL1 (endothelin converting enzyme like 1)
- EI24 (EI24 autophagy associated transmembrane protein)
- EML3 (EMAP like 3)
- F7 (coagulation factor VII)
- FRS2 (fibroblast growth factor receptor substrate 2)
- HADHA (hydroxyacyl-CoA dehydrogenase trifunctional multienzyme complex subunit alpha)
- HCG4B (HLA complex group 4B)
- HHEX (hematopoietically expressed homeobox)
- HSP90B1 (heat shock protein 90 beta family member 1)
- HSPH1 (heat shock protein family H (Hsp110) member 1)
- ITGB4 (integrin subunit beta 4)
- LDB3 (LIM domain binding 3)
- MAP2K2 (mitogen-activated protein kinase kinase 2)
- MEIS3P1 (Meis homeobox 3 pseudogene 1)
- MELK (maternal embryonic leucine zipper kinase)
- MT1G (metallothionein 1G)
- MTMR7 (myotubularin related protein 7)
- MVB12B (multivesicular body subunit 12B)
- NBR1 (NBR1 autophagy cargo receptor)
- NCR3 (natural cytotoxicity triggering receptor 3)
- NREP (neuronal regeneration related protein)
- ODR4 (odr-4 GPCR localization factor homolog)
- OGFRL1 (opioid growth factor receptor like 1)
- P4HA2 (prolyl 4-hydroxylase subunit alpha 2)
- PHGDH (phosphoglycerate dehydrogenase)
- POLG2 (DNA polymerase gamma 2, accessory subunit)
- PRB1 (proline rich protein BstNI subfamily 1)
- PTK2B (protein tyrosine kinase 2 beta)
- RAD50 (RAD50 double strand break repair protein)
- RBM15B (RNA binding motif protein 15B)
- RFX1 (regulatory factor X1)
- SMC1A (structural maintenance of chromosomes 1A)
- SPPL2B (signal peptide peptidase like 2B)
- SRC (SRC proto-oncogene, non-receptor tyrosine kinase)
- TAF1A (TATA-box binding protein associated factor, RNA polymerase I subunit A)
- TAFAZZIN (tafazzin, phospholipid-lysophospholipid transacylase)
- UBE3B (ubiquitin protein ligase E3B)
- ZBTB35 (zinc finger and BTB domain containing 35)
- ZNF586 (zinc finger protein 586)

Down-regulated or lower (51):
ABI2 ADAM28 AGXT ALDH9A1 ALDOA ALOX5AP ANO10 ARHGEF17 ARPP19 ATP6V0C BMP4 CACNB1 CALY CBFA2T2 CCND3 CD7 CDC42BPA CHD7 CLEC1B CLEC2B COX7C CPA2 CROCCP3 CUL4B DAAM2
DCAF13 DEPDC5 DPM3 EPHX2 FOXD2 GPLD1 GRM5 GYG2 HCG4 HCN2 IDS ILRUN INPP4B LSR MCM3 MFNG NUP62 PGRMC1 PPP1R13B PPP2R5D PRELP PRKAR1A SASH3 STX4 TJP1
UBR5
